Organism: Homo sapiens
Source: Enrichr library LINCS L1000 Chem Pert
Set type: genes differentially expressed after treatment with a drug or compound
Resource: https://clue.io/

Up-regulated or higher (74):
- ADRA1A (adrenoceptor alpha 1A)
- AGER (advanced glycosylation end-product specific receptor)
- AGRN (agrin)
- APOE (apolipoprotein E)
- ATOSB (atos homolog B)
- ATP6V0A1 (ATPase H+ transporting V0 subunit a1)
- BCL6 (BCL6 transcription repressor)
- BMAL1 (basic helix-loop-helix ARNT like 1)
- BUB1B (BUB1 mitotic checkpoint serine/threonine kinase B)
- C11orf71 (chromosome 11 open reading frame 71)
- C2orf68 (chromosome 2 open reading frame 68)
- C2orf72 (chromosome 2 open reading frame 72)
- CAMK2B (calcium/calmodulin dependent protein kinase II beta)
- CBLL1 (Cbl proto-oncogene like 1)
- CCDC59 (coiled-coil domain containing 59)
- CD44 (CD44 molecule (IN blood group))
- CIB2 (calcium and integrin binding family member 2)
- COLGALT2 (collagen beta(1-O)galactosyltransferase 2)
- DDAH1 (dimethylarginine dimethylaminohydrolase 1)
- DOCK6 (dedicator of cytokinesis 6)
- DTNA (dystrobrevin alpha)
- DUSP7 (dual specificity phosphatase 7)
- EDA (ectodysplasin A)
- EID1 (EP300 interacting inhibitor of differentiation 1)
- FBXO24 (F-box protein 24)
- GLO1 (glyoxalase I)
- HAVCR1 (hepatitis A virus cellular receptor 1)
- HNRNPA3 (heterogeneous nuclear ribonucleoprotein A3)
- IER3IP1 (immediate early response 3 interacting protein 1)
- IGF2R (insulin like growth factor 2 receptor)
- IGHM (immunoglobulin heavy constant mu)
- INF2 (inverted formin 2)
- ING1 (inhibitor of growth family member 1)
- IPPK (inositol-pentakisphosphate 2-kinase)
- ITGB4 (integrin subunit beta 4)
- ITGB5 (integrin subunit beta 5)
- ITGB6 (integrin subunit beta 6)
- ITM2B (integral membrane protein 2B)
- ITSN1 (intersectin 1)
- KATNA1 (katanin catalytic subunit A1)
- KAZN (kazrin, periplakin interacting protein)
- KCND3 (potassium voltage-gated channel subfamily D member 3)
- KCNMA1 (potassium calcium-activated channel subfamily M alpha 1)
- KDM4C (lysine demethylase 4C)
- KIF18B (kinesin family member 18B)
- KLHL27 (kelch like family member 27)
- KRT5 (keratin 5)
- LAMB4 (laminin subunit beta 4)
- LRTM1 (leucine rich repeat transmembrane protein 1)
- MLNR (motilin receptor)
- NCK2 (NCK adaptor protein 2)
- NPHP4 (nephrocystin 4)
- NPTN (neuroplastin)
- NR0B1 (nuclear receptor subfamily 0 group B member 1)
- NR0B2 (nuclear receptor subfamily 0 group B member 2)
- NRP1 (neuropilin 1)
- PHC1 (polyhomeotic homolog 1)
- PRCP (prolylcarboxypeptidase)
- PTMA (prothymosin alpha)
- PTPN22 (protein tyrosine phosphatase non-receptor type 22)
- PTPRC (protein tyrosine phosphatase receptor type C)
- RFPL3 (ret finger protein like 3)
- RGS9 (regulator of G protein signaling 9)
- RNPS1 (RNA binding protein with serine rich domain 1)
- SHTN1 (shootin 1)
- SNRPD3 (small nuclear ribonucleoprotein D3 polypeptide)
- TCF12 (transcription factor 12)
- TG (thyroglobulin)
- TIMM44 (translocase of inner mitochondrial membrane 44)
- TM4SF1 (transmembrane 4 L six family member 1)
- UTP14A (UTP14A small subunit processome component)
- ZNF10 (zinc finger protein 10)
- ZNF862 (zinc finger protein 862)
- ZRSR2 (zinc finger CCCH-type, RNA binding motif and serine/arginine rich 2)

Down-regulated or lower (137):
STAT5B, CDKN1C, ELAC1, CHRNG, BLTP2, KIF14, CLDN7, IKBKB, IPO13, ZBTB35, ABCF1, AMDHD2, ARMC9, FLNB, CREBBP, AIPL1, HAND2, EGFR, ADAM11, DNAL4, CKB, SH3BP5, DHRS2, MAP2K5, GLUD2,
CTRL, FKBP8, ATP2B4, STAT3, GFPT1, RAB3GAP1, JADE2, GAL, SPAG7, ARHGAP25, CROCC, PLSCR3, ANGPTL2, DMAC2L, COPS7A, CYRIA, EED, GJB1, NRG1, AMACR, FKSG49, JMJD6, MNAT1, CCNT2, CALCA,
AURKA, ALX3, ABCD2, LRP10, CBR3, SFN, ABLIM1, PLAAT1, GNA12, CASP10, ARPC2, PPAT, DHX34, RASA1, PTK2B, ATXN7L1, USP1, AQP1, CSTF1, AOAH, DNAJA3, GABRA5, GABRA4, CD6, CCN2,
HROB, GK, EML4, AP3S2, ASMTL-AS1, HEMK1, ZNF586, HDAC6, HCN2, CA4, DKK3, BHLHE40, ARHGAP35, KHDC4, DOK5, EMC7, FDFT1, ESR1, RPIA, CD59, FLAD1, ANKRD10, CACNB1, NNT, BTG3,
CCT8, CYP3A43, PHKB, CRIM1, RPN1, ARSB, GRAMD1C, DAXX, RAC2, KIF5C, CASP3, ASMT, GNG11, FAM149B1, COL9A2, CDH1, KLHL21, COL9A1, RHOV, OXA1L, DOC2B, LIPA, CSF3, RITA1, CALU,
DEPDC5, ADH5, ANXA5, GABRB2, ANKRD27, FGFR2, ARL4D, HCFC2, CASP6, PCM1, SDHB, HLA-C

Gene list: CPC014 HCC515 6H-ei-293-10.0
